Organism: Homo sapiens
Source: Harmonizome dataset Carcinogenome Chemical Perturbation Carcinogenicity Signatures
Set type: small molecule perturbation
Association: gene-small molecule perturbation associations by differential expression of gene following small molecule perturbation
Measurement: gene expression by L1000 assay

Increased expression (10):
GPM6B ANKRD17 TAC4 ATP5F1A CARMIL1 SMAD2 B4GALT6 PIK3C3 GALNT1 PROS1

Decreased expression (15):
VIM, BAG3, CCNB2, PDLIM1, MSMO1, NGRN, TNIP1, HEATR1, PARP6, RFTN1, CDKN2B, CTSD, ISG15, FHOD1, MYL9

Gene set: CRCGN015_MCF10A_48H:E05
tricresyl phosphate 33.66 um perturbation at 48 h in MCF10A (Carcinogenome)
